# BRD-A25736793_everolimus_HCC515_24_h_0.04_um

Organism: Homo sapiens
Source: Harmonizome dataset LINCS L1000 CMAP Signatures of Differentially Expressed Genes for Small Molecules
Set type: small molecule perturbation
Association: gene-small molecule associations by differential expression of gene following small molecule perturbation
Measurement: gene expression by L1000 assay

Increased expression (38):
LTBP3, TXNIP, ANXA6, JUND, AHNAK, RPS4Y1, RGS10, SNHG32, LCN2, WFDC2, MDK, CCDC92, HLA-DMB, CIRBP, CRISP3, PDZK1IP1, ZSCAN18, CAPN1, FIS1, HMOX1, GPX3, HLA-DMA, MGP, PAX8, CRIP1,
BEX1, EPHX1, MAMLD1, SLPI, SPINT1, 1060P11.3, ARMCX1, MTA1, MAGED1, NID2, CLDN10, SCNN1A, TSC22D3

Decreased expression (38):
- ACSL3 (acyl-CoA synthetase long chain family member 3)
- BCL2A1 (BCL2 related protein A1)
- CEACAM1 (CEA cell adhesion molecule 1)
- CHI3L1 (chitinase 3 like 1)
- CKB (creatine kinase B)
- CXCL14 (C-X-C motif chemokine ligand 14)
- CXCL8 (C-X-C motif chemokine ligand 8)
- CYP4B1 (cytochrome P450 family 4 subfamily B member 1)
- EDNRB (endothelin receptor type B)
- EFEMP1 (EGF-like fibulin extracellular matrix protein 1)
- EGLN3 (egl-9 family hypoxia inducible factor 3)
- FABP7 (fatty acid binding protein 7)
- FGFR2 (fibroblast growth factor receptor 2)
- GEM (GTP binding protein overexpressed in skeletal muscle)
- HBEGF (heparin binding EGF like growth factor)
- HILPDA (hypoxia inducible lipid droplet associated)
- HPGD (15-hydroxyprostaglandin dehydrogenase)
- HSPA4L (heat shock protein family A (Hsp70) member 4 like)
- IGFBP3 (insulin like growth factor binding protein 3)
- IL1RN (interleukin 1 receptor antagonist)
- KDM3A (lysine demethylase 3A)
- MMP12 (matrix metallopeptidase 12)
- PNP (purine nucleoside phosphorylase)
- PRPF4 (pre-mRNA splicing tri-snRNP complex factor PRPF4)
- PSPH (phosphoserine phosphatase)
- PTGER4 (prostaglandin E receptor 4)
- PTPRZ1 (protein tyrosine phosphatase receptor type Z1)
- S100A9 (S100 calcium binding protein A9)
- SLC16A1 (solute carrier family 16 member 1)
- SLC2A5 (solute carrier family 2 member 5)
- SLC5A6 (solute carrier family 5 member 6)
- SLCO4A1 (solute carrier organic anion transporter family member 4A1)
- TFAP2A (transcription factor AP-2 alpha)
- TFRC (transferrin receptor)
- TPD52 (tumor protein D52)
- USP1 (ubiquitin specific peptidase 1)
- VEGFA (vascular endothelial growth factor A)
- XIST (X inactive specific transcript)
